Organism: Homo sapiens
Source: Enrichr library Gene Perturbations from GEO
Set type: genes differentially expressed after knockdown, knockout, mutation or overexpression of the named gene
Resource: http://www.ncbi.nlm.nih.gov/geo/

Up-regulated or higher (216):
ACTB ADIRF AGR2 ALDOA ALG5 APRT AREG ARPC3 ASF1B ATP5MG ATP6V0C ATP6V0E1 BCAM BCKDK BNIP3 BOLA2B C19orf33 C19orf53 C5orf46 CALR CARHSP1 CCDC50 CCL2 CD151 CD320
CDC45 CDCA5 CDH11 CDKN2C CFD CFL1 CFL1P1 CHCHD2 COMMD3 COTL1 COX4I1 COX6C COX7C COX8A CST3 CSTB CTSB CUTA CYB5R3 DDT DNAJC1 DSTN EBNA1BP2 EEF1D EIF4EBP1
EMP3 ENY2 EXOSC4 FAU FHL1 FKBP2 FST FTH1 GADD45GIP1 GNAS GPAA1 GPX4 H2AX H4C13 H4C2 H4C3 HCFC1R1 HERPUD1 HMGB2 HMGN2P46 HTRA1 ID1 IFITM1 ITGB1 LAMP1
LDHA LGALS1 LGALS3 LOC389607 LOC645166 MDK MED4 METRN METTL26 MIF MPG MRPL13 MRPL57 MRPS12 MRPS34 MRPS6 MTRNR2L2 MTRNR2L6 MYL12A MYL12B MYL6 NACAD NDUFA11 NDUFA13 NDUFA3
NDUFAF3 NDUFV2 NELFE NHP2 NICOL1 NME3 NUP62CL OAZ1 OST4 PABPC1 PGK1 PHLDA2 PI3 PLAT POLR2L POP7 PPDPF PPP1R14B PPP2CB PRDX2 PRELID1 PTS RAB5IF RABAC1 RANBP1
REX1BD RNASEH2A RNASEH2C ROMO1 RPL10 RPL10A RPL10L RPL13 RPL13A RPL13AP3 RPL18 RPL18A RPL21 RPL27A RPL29 RPL32 RPL36 RPL36A RPL41 RPL8 RPLP2 RPS10 RPS11 RPS13 RPS14
RPS15 RPS15A RPS16 RPS17 RPS18 RPS19 RPS2 RPS20 RPS20P27 RPS21 RPS25 RPS28 RPS2P32 RPS3A RPS5 RPS6 RPS8 RTL8C S100A10 S100A4 SDF2L1 SEC11C SEC61G SERF2 SH3BGRL3
SLC25A1 SLC52A2 SNRNP25 SNRPB SNRPD1 SPCS2 SPINT2 SSR4 STMN1 STUB1 SULF2 TAF10 TALDO1 TECR TFPI2 TIMM8B TK1 TLE1 TMED9 TMEM205 TMEM208 TMSB10 TPT1 TRMT112 TSPO
TUBA1B TXNDC17 TYMS UBA52 UBE2I UBL5 UCHL1 UQCC3 UQCRB UQCRQ VKORC1 WDR83OS YIF1A YWHAB ZNHIT1 ZNRD2

Down-regulated or lower (384):
RPL39, P4HB, PSMA5, ARPC1A, MRPL9, RPL35A, PAGE5, EIF1, MRPL50, MT1A, POLE4, DAP3, S100A2, PGD, LOC100128775, CTNNAL1, COX6A1, PFDN2, PSMB1, HDAC2, AP2M1, TCP1, H3-5, KRT75, PSMC3,
MT1B, C1QBP, LOC100130331, ATP5PO, EFTUD2, SLC25A3, MRPS18B, LTA4H, MYO1C, DYNC1H1, NEDD8, EIF3J, APEX1, TRNP1, PNN, GLRX5, DDX21, NUDC, PDIA6, CSE1L, CCT4, NDUFB3, NONO, CERS2, CHCHD1,
EIF2B2, CCT7, LOC100505502, WDR1, RPL12, MT1H, COX7B, RPSA, MYC, PSMB4, EPCAM, NCSTN, ECI2, DDX1, PSMB6, DNAJA1, CDK4, EIF4G2, RPL36AL, HYPK, DKK1, HSP90AB1, MARCKSL1, HSPB1, EDARADD,
UQCRC1, TMED10, SSR2, BIRC5, MRPL24, TFG, RPL23AP7, PSMB5, RACK1, ATP5MC3, RPL5, KRT19, CSDE1, SEC61B, IGFBP6, NDUFC1, LINC00691, NAXE, MAT2A, PSMD4, RPL23AP53, SNHG16, IMPDH2, RPS27A, PPP1CC,
ATP5PD, ODC1, SLC20A1, OCIAD2, ECHDC1, MRPL27, TUBA1C, SCCPDH, PQBP1, FKBP3, ANXA2, NSUN2, TAGLN2, NOP10, GATD3, CLTA, SLC25A5, KRT18, SOD1, MRPL42, MRPS23, RPL19P12, POTEF, RPL37A, NDUFS3,
FHL2, RPL34, MRPS15, PNMA1, NDUFS2, DYNLT1, LTAP1, SDHB, TPD52L1, RPL23, ADORA2B, RPL9, PHB1, PRSS2, S100A6, PSMC6, ENTREP3, FARSB, TPM3, IARS2, EIF3I, ACTG1, ANXA5, CDA, ANAPC11,
RTRAF, PRSS3, KTN1, ANXA1, EIF3A, HNRNPA1L2, RPS4X, CLTC, MRPS21, JPT1, KRT18P55, PSMA6, MRFAP1, RPS12, SERBP1, DANCR, NPM1, LAMTOR2, ALDH3A1, ECHS1, BRIX1, HNRNPF, PKIB, HMGN3, HNRNPA2B1,
RPS29, PSMD14, GTF3C6, NES, PRDX3, RPF2, IAH1, SSB, PSAP, HSD17B10, NUCLEOLIN, IMP4, TIMM23, HLA-F-AS1, S100A16, H1-0, HNRNPA1, MT1G, NACA2, RPLP0, PVT1, FH, DCTN2, RPL26, OXA1L,
C14orf119, YWHAQ, LMNA, ATP5F1E, MAGEA6, SUMO2, GRN, PSME2, EIF4A3, NOP58, RNF10, PSMB7, MT1L, EIF5A, RPS24, S100A11, HDGF, LAMTOR5, EEF1A1, TMED2, XRCC6, NME2, ZNG1B, BTF3, PRDX6,
HAX1, EIF2S1, GNG10, PRDX1, PSMA4, NDUFA8, PARP2, SMN1, RPL23AP82, HSP90AA1, ATP5MC2, NGDN, SF3B5, JTB, MT2A, PALM2AKAP2, UFC1, RPL24, ANP32B, SLC16A3, PAIP2, SNW1, PPA1, POLE3, RPL28,
RNASEK, SRP14, EIF4A2, HSPA8, PTGES3, ADAM15, DNAAF2, RHOA, CCT2, RNF7, B2M, DDX5, YWHAZ, EEF2, KPNB1, AHSA1, PWP1, KRT81, MRPL3, RPS7, ATP5MC1, ATP5MJ, TOMM7, FDPSP2, PFDN5,
MRPL19, CBFB, HSPD1, LOC494150, QSOX1, RPL27, ATP5F1A, CFL2, RPSAP52, KIAA1191, H3-3B, GAS5, GPI, CKS1B, PSMC1, SLIRP, SNRPF, TUBA1A, RPS3, PLAU, RPL19, MT1X, ERH, PSMD2, EIF4A1,
SNHG29, SUB1, BEX3, SRSF9, GHITM, MRPL58, ILF2, LDHB, RPL36AP40, SELENOH, VIM, SERPIND1, SLC35F2, TMEM14B, UQCRH, MARCKS, RPL22L1, STRA13, VHL, NACA, BZW1, PFKP, SNHG5, YBX1, LIPA,
RPLP0P2, VTI1B, NME1, BAG1, DPY30, NDUFB1, SUCLG1, ACTL6A, VDAC2, CAPN2, NUP37, ENO1, MAGEA12, PLSCR3, RPL7A, PHB2, ATP5MK, MRPL18, PARP1, JAGN1, RPL23A, PMP22, ZC3H15, TRIAP1, MGC10814,
RPL3, EIF5, ATP5F1B, RPL6, RPL4, RPS27, KRTCAP2, PRMT5, ATP5ME, GAPDH, SLC25A39, KPNA2, NDUFB10, CCT3, HNRNPC, TOMM22, RBM8A, ANXA2P1, ANXA7, EDF1, KRT83, NOL11, SHMT2, TMX1, S100A13,
HSPE1, FDPS, XRCC5, DVL1, SNRPE, CCT5, HAS3, TXNDC5, DYNLL1

Set: CBFB KD human GSE21561 sample 2438
Study: GSE21561
